Organism: Homo sapiens
Source: Enrichr library LINCS L1000 Chem Pert
Set type: genes differentially expressed after treatment with a drug or compound
Resource: https://clue.io/

Up-regulated or higher (53):
- F13A1 (coagulation factor XIII A chain)
- IGF1 (insulin like growth factor 1)
- GNB5 (G protein subunit beta 5)
- VCAM1 (vascular cell adhesion molecule 1)
- FBLN1 (fibulin 1)
- EGF (epidermal growth factor)
- AGR2 (anterior gradient 2, protein disulphide isomerase family member)
- ABCC3 (ATP binding cassette subfamily C member 3)
- CXCL2 (C-X-C motif chemokine ligand 2)
- SORD (sorbitol dehydrogenase)
- TSPAN7 (tetraspanin 7)
- ASNS (asparagine synthetase (glutamine-hydrolyzing))
- ESR1 (estrogen receptor 1)
- SFRP4 (secreted frizzled related protein 4)
- EPCAM (epithelial cell adhesion molecule)
- PLS3 (plastin 3)
- PAM (peptidylglycine alpha-amidating monooxygenase)
- PLBD1 (phospholipase B domain containing 1)
- SNAP25 (synaptosome associated protein 25)
- DEPTOR (DEP domain containing MTOR interacting protein)
- MYO5C (myosin VC)
- THY1 (Thy-1 cell surface antigen)
- HBB (hemoglobin subunit beta)
- C1orf115 (chromosome 1 open reading frame 115)
- BCHE (butyrylcholinesterase)
- HLA-DQA1 (major histocompatibility complex, class II, DQ alpha 1)
- APOE (apolipoprotein E)
- CXCL13 (C-X-C motif chemokine ligand 13)
- CPA3 (carboxypeptidase A3)
- IFITM3 (interferon induced transmembrane protein 3)
- OVGP1 (oviductal glycoprotein 1)
- MAN1A1 (mannosidase alpha class 1A member 1)
- CDC50B (cell division cycle 50 P4-ATPase accessory subunit B)
- ACTA2 (actin alpha 2, smooth muscle)
- TMSB15A (thymosin beta 15A)
- BHLHE41 (basic helix-loop-helix family member e41)
- NUPR1 (nuclear protein 1, transcriptional regulator)
- KCNMA1 (potassium calcium-activated channel subfamily M alpha 1)
- PTGDS (prostaglandin D2 synthase)
- ANO1 (anoctamin 1)
- MTUS1 (microtubule associated scaffold protein 1)
- CD200 (CD200 molecule)
- SULT1A1 (sulfotransferase family 1A member 1)
- LIMA1 (LIM domain and actin binding 1)
- DKK3 (dickkopf Wnt signaling pathway inhibitor 3)
- PADI2 (peptidyl arginine deiminase 2)
- COL14A1 (collagen type XIV alpha 1 chain)
- SCNN1A (sodium channel epithelial 1 subunit alpha)
- DNAJC12 (DnaJ heat shock protein family (Hsp40) member C12)
- COMP (cartilage oligomeric matrix protein)
- MOXD1 (monooxygenase DBH like 1)
- RARRES2 (retinoic acid receptor responder 2)
- PGGHG (protein-glucosylgalactosylhydroxylysine glucosidase)

Down-regulated or lower (94):
DNMBP IGF2BP3 TBPL1 NOTCH2 EREG LDLR BCL10 KRT6B IER5 CDCA4 DDIT4 AHR YWHAE MCTP1 BMP4 BUB3 ZFAND5 CXCL14 SUV39H1 PHLDA2 KYNU CDKN1A CITED2 E2F2 DUSP10
MAFF SLC20A1 RBM15 CEBPG MAD2L1BP RAP2B MAFB MCL1 BTG1 SGK1 INAVA PHLDA1 TIPARP YTHDF1 KRT14 CXCR4 SPRR1A CHIC2 DKK1 HMGCS1 NFIL3 SOX9 ARL4A SERPINB5 SLC6A14
NUP62 AURKA FBXL12 CYP1B1 SMAD3 FASTKD5 DUSP5 WDR43 GNAI1 SERPINB2 FOSL1 CDKN1B ARL4C IRS2 DUSP6 NXT1 ISG20L2 SPRY2 MYC AHNAK2 DNAJB1 CDC25A CCNF PDGFA JARID2
FOXO3 ADM FN1 RBM34 TSC22D2 TOR1A BHLHE40 DUSP4 ADRB2 BAG3 KLF4 AREG WEE1 TENT5A FZD7 NET1 PLAC8 NFKBIA SERTAD2

Gene list: LJP005 MDAMB231 3H-WZ-3105-3.33
